Organism: Homo sapiens
Source: Harmonizome dataset LINCS L1000 CMAP CRISPR Knockout Consensus Signatures
Set type: gene perturbation
Association: gene-gene associations by differential expression of gene A following perturbation of gene B
Measurement: gene expression by L1000 assay

Increased expression (250):
TLCD3A CRIP1 TFPI2 ALCAM ATF3 TFF1 CXCL8 PRUNE2 CXCL5 PROM1 CRYAB AZGP1 ACKR3 DRC9 PNMA2 CASP10 IFI27 XIC PIP SCGB2A2 MAP7 FABP7 GPM6A MYO6 SLC2A10
SLC12A2 IFI6 PITX3 PPP1R3C SLC4A4 CEACAM6 MX1 RASSF2 PPP1R9A S100A8 SOX9 DNAJC12 MT1F HMOX1 MLF1 TUFT1 ANXA3 PPBP SLC39A8 GPM6B HSPA2 PXDC1 HLA-B SLC1A1 MT1M
FOXG1 PLEKHB1 AUTS2 AMIGO2 HERC6 NEBL TNFAIP6 ADGRG6 KIF2C TSPAN13 NTRK2 KRT19 PCP4 CLU IFI44L PADI2 FSTL1 TCN1 HSPA6 LGALS13 CCN2 SERPINB2 TNFAIP3 CXCL1 QKI
BIRC3 CXADR LYZ AXL SAT1 IFIT1 GNAS GJA1 FHL1 FEZ1 TAC1 GNG11 PSD3 TUBB2A LTF CCNA2 LY75 MT1G UAP1 LGR5 CHI3L1 BLNK RELB IL6R CXCL6
ZIC1 BMP2 BBOF1 HLA-A CDKN1A TMEM45A ZBTB10 P4HA2 LGALS1 NRIP3 RCAN1 IL33R WIF1 ANO1 AQP3 ALDH8A1 TPBG MT1X VTCN1 CSTA PRR7 S100P MGAM NME5 KAZN
CHMP4A HLA-C SCGB1D2 OGA CCN3 KMO CD9 KIF5C AKAP12 CCNA1 TMEM47 MT1H KCNJ15 AGR2 KCNJ16 ENPP4 BMP7 SDC4 CRISP3 ADM TTC39A PENK P4HA1 CLGN NKX2-2
BCL2A1 KIF3B COL9A2 MT1E KCNJ2 CHI3L2 DKK1 SMAD3 RND3 VNN1 NKX3-1 COBL GFAP SEL1L3 VCAM1 SELENOW HOXC10 IRF7 NKG7 FTH1 EMX2 SV2C MAP4K4 NOP56 RRAGD
ABLIM1 INSM1 ANXA6 DNAI7 TCIM PTHLH MMP7 GALC DKK3 PLA2G4C CHST15 H2AC6 MLPH ZFP36L1 BTG2 CREB5 REEP1 UPK1B GSDMB ARAP2 PLEK ANK3 HSPH1 KLF4 PLCB1
BANK1 FCGRT FCGBP NIBAN1 TUBA1A FGFR1 FBN2 ELAPOR1 PRSS8 HSPB1 RETREG1 ARMCX1 HERC5 APMAP RHOB EHF TPM2 TMC5 SLC44A4 ITM2C EFNB2 DHRS2 ARPP19 CXCL2 RAP1GAP2
TPPP3 SCRG1 CEACAM5 CYB5R2 HLA-F DNAAF11 PSMB8 PLIN2 MMP3 CD63 PEG3 NMU FAM171A1 SIRPA SLC7A5 GRN TUBB2B CEBPG DUSP5 CMAHP TCL1A PPP1R15A MS4A1 CCN6 ABCF1

Decreased expression (249):
CHP1, RB1, RPS4Y1, SIRT3, TMT1A, AKR1C2, IFRD2, SMYD2, AKR1C1, MPZL2, TIMP3, LEF1, TMEM106B, PRDX2, DPYD, GABRE, CKAP2, TCTA, TGM2, SERPINF1, TSPAN7, KDM5D, SUCLA2, FAM3C, MYH10,
PPL, E2F2, RGCC, NCAPD3, RFC3, PTGER3, ESD, EFEMP1, LPAR6, EIF1AY, MICU2, DMAC2L, ALG5, HOXA10, PLAT, TENM3, TBC1D9B, SUCLG2, ITM2A, AMDHD2, SPTSSA, COL15A1, ST6GAL1, SIGMAR1, SDHD,
PRELID3B, ZNF277, SFRP1, FNDC3A, WT1, MMP11, FBLN1, CREB3L2, SFRP4, HP, CBX3, CHST2, LUM, APOC3, PANK3, AKR1C3, SLC4A1, OXA1L, TXNDC9, DHFR, SLC26A2, IGF2BP3, PTGIS, GIMAP6, MFAP4,
LEPROT, ITM2B, SPINK1, NR2F1, PCOLCE, SKIC8, GTF3C2, TIA1, GYPC, ACSL4, AGPAT5, ORM1, CXCR4, IPO5, ALB, THEM6, SNAI2, HIC2, PAGE4, CXCL9, SKP2, MTUS1, MAT2B, MTERF3, DLEU1,
TGFBR2, RPA3, VPS28, HMBS, NDUFA5, DBF4, PAXIP1, GATA2, C3, ANPEP, KLK6, BAHCC1, ADGRF5, MED4, DAXX, AUH, CD320, SSR3, TMEM165, SPON1, ANKRD49, HNRNPA3, TMEM80, TMED7, ADO,
ANP32E, CELP, ADH1B, PLK1, MAN1A2, CEBPA, ID1, SUV39H1, ABCD3, GGH, FLRT2, CITED1, EIF2AK2, ASXL2, EXO1, TBL1X, KIF14, ECHDC3, HEG1, DLD, PDCD10, CPOX, TNC, TGOLN2, SELENOF,
AKAP11, KPNA3, DCK, HNMT, SMAD5, TCFL5, C4BPA, ACOX2, RREB1, RNF128, RASL12, COL5A1, CDC45, RAD23B, BST2, PRUNE1, TMX4, CALB2, DDC, OSBPL3, CDCA3, NUP37, ANKRD46, DDIT3, GPN3,
SUN1, PRKAR2A, ACAT1, EDNRB, PCMTD2, SLC7A1, KLF1, HOXA11, LYRM2, FAM120A, FECH, MECOM, DLAT, CDC42EP4, CD46, DYNLT3, SDC2, FZD2, RPIA, SMARCD3, SEMA3C, AMH, ATAD2, TAF4, CD58,
SLC35E2B, PURA, UBA3, HIRA, SLC6A15, APOH, CCL21, VWA1, SMAD6, TMED5, AQP6, SNX4, GPATCH8, FASTKD3, DBP, SLC16A5, CD93, TNNT1, TAF9B, ZFP36L2, FXYD5, NFU1, SERPINA1, MRPL3, OPN3,
SCAMP1, PCTP, ATRAID, LAMA4, EMCN, COA4, IGBP1, KIF20A, EIF3M, ARL5A, ALDH1A2, CAD, PLN, PSMD10, RARRES2, NELL2, SLIT2, MOXD1, ESPL1, PLS1, TSC2, PAEP, IREB2, HCFC1R1

Gene set: ADSL
adenylosuccinate lyase. Adenylsuccinate lyase is involved in both de novo synthesis of purines and formation of adenosine monophosphate from inosine monophosphate. It catalyzes two reactions in AMP biosynthesis: the removal of a fumarate from succinylaminoimidazole carboxamide (SAICA) ribotide to give aminoimidazole carboxamide ribotide (AICA) and removal of fumarate from adenylosuccinate to give AMP. Adenylosuccinase deficiency results in succinylpurinemic autism, psychomotor retardation, and , in some cases, growth retardation associated with muscle wasting and epilepsy. Two transcript variants encoding different isoforms have been found for this gene. [provided by RefSeq, Jul 2008] (NCBI Entrez Gene Database, 158)
Link: https://ncbi.nlm.nih.gov/gene/158
